# BRD-A00267231_HEMADO_A549_24.0_h_10.0_um

Organism: Homo sapiens
Source: Harmonizome dataset LINCS L1000 CMAP Signatures of Differentially Expressed Genes for Small Molecules
Set type: small molecule perturbation
Association: gene-small molecule associations by differential expression of gene following small molecule perturbation
Measurement: gene expression by L1000 assay

Increased expression (40):
1060P11.3, ADGRL2, CYTIP, CD74, TPD52L1, PPP1R13B, BTG2, NEB, CA2, HLA-DRA, FHL1, IPO13, CASP10, S100A8, LPAR6, OSR2, CITED2, CSTA, NXN, CYP4B1, TUSC3, CLCA4, RCBTB2, KAZN, HLA-DQA1,
MEIS2, DENND1B, HIC2, HLA-DQB1, SLC6A8, MPZL2, KRT5, PTGS1, NPIPB3, ARMCX1, CRABP2, DHRS2, PCP4, ERBB4, JCHAIN

Decreased expression (24):
TM4SF1, IRS2, RNF167, TSKU, CXCL8, PDGFA, GADD45B, ALCAM, ALDH1A3, PRSS3, BIK, GSTO1, NPY, PMEPA1, ZMYM2, LRIG1, STX1A, TSPAN3, VCAN, TSC22D1, SNHG32, ANXA5, TLR4, SLCO1B3
